Organism: Homo sapiens
Source: Harmonizome dataset LINCS L1000 CMAP Signatures of Differentially Expressed Genes for Small Molecules
Set type: small molecule perturbation
Association: gene-small molecule associations by differential expression of gene following small molecule perturbation
Measurement: gene expression by L1000 assay

Increased expression (66):
SERPINB2 CAPNS1 IDO1 RARRES1 MMP10 DHRS3 SCGB1A1 PDGFA EGFR TGM4 C1QA CREG1 CD14 PRF1 TRD RPS4Y1 NDRG2 SERPING1 ANGPT1 SPON2 GSDME A2M GPM6A ADM KRT7
TRDV3 PMP22 KRT19 GPNMB TNFAIP2 PACSIN2 CXCL10 TNFSF10 DST KYNU PDLIM2 1060P11.3 DDIT4 NES RNF167 CAMK2N1 SLC16A3 DUSP1 PLBD1 FMO2 GABRP DSP MCOLN1 KDM5D VEGFA
PDLIM5 SDC2 MET ADA GSTA4 TSKU TMEM158 BLVRB SIK1 ARHGEF18 TBC1D31 DDX3Y DRC9 MAFF ANPEP PNPLA6

Decreased expression (45):
- ASCL1 (achaete-scute family bHLH transcription factor 1)
- ATP6V0B (ATPase H+ transporting V0 subunit b)
- ATP6V0E1 (ATPase H+ transporting V0 subunit e1)
- CCNE2 (cyclin E2)
- CKS2 (CDC28 protein kinase regulatory subunit 2)
- CLC (Charcot-Leyden crystal galectin)
- COX7B (cytochrome c oxidase subunit 7B)
- CTSE (cathepsin E)
- DACH1 (dachshund family transcription factor 1)
- EIF5A (eukaryotic translation initiation factor 5A)
- EVI2A (ecotropic viral integration site 2A)
- FGFR2 (fibroblast growth factor receptor 2)
- GCA (grancalcin)
- GLIPR1 (GLI pathogenesis related 1)
- GPX1 (glutathione peroxidase 1)
- GSTM3 (glutathione S-transferase mu 3)
- HAL (histidine ammonia-lyase)
- HGF (hepatocyte growth factor)
- HHEX (hematopoietically expressed homeobox)
- HSPA1A (heat shock protein family A (Hsp70) member 1A)
- ID1 (inhibitor of DNA binding 1)
- ID4 (inhibitor of DNA binding 4)
- KCNJ16 (potassium inwardly rectifying channel subfamily J member 16)
- MPO (myeloperoxidase)
- NAT1 (N-acetyltransferase 1)
- NQO1 (NAD(P)H quinone dehydrogenase 1)
- NR4A2 (nuclear receptor subfamily 4 group A member 2)
- PKP4 (plakophilin 4)
- PLN (phospholamban)
- PPP3CA (protein phosphatase 3 catalytic subunit alpha)
- PSPH (phosphoserine phosphatase)
- RGS2 (regulator of G protein signaling 2)
- RPS11 (ribosomal protein S11)
- RPS27L (ribosomal protein S27 like)
- SLC30A1 (solute carrier family 30 member 1)
- SNRPG (small nuclear ribonucleoprotein polypeptide G)
- SPINK1 (serine peptidase inhibitor Kazal type 1)
- TENT5A (terminal nucleotidyltransferase 5A)
- TFF3 (trefoil factor 3)
- TFPI2 (tissue factor pathway inhibitor 2)
- THBS1 (thrombospondin 1)
- TMEM243 (transmembrane protein 243)
- TXNDC9 (thioredoxin domain containing 9)
- WWP1 (WW domain containing E3 ubiquitin protein ligase 1)
- XIST (X inactive specific transcript)

Gene set: BRD-K27316855_1,25-DIHYDROXYVITAMIN D3_HT29_24.0_h_1.0_um
